Organism: Homo sapiens
Source: Enrichr library Sciplex Drug Perturbation Signatures 2025
Set type: genes differentially expressed after treatment with a drug or compound
Resource: https://jaspar.elixir.no/

Up-regulated or higher (500):
TECPR2, TMEM150C, BBX, TYW1B, BNIP3L, MTMR12, FIGN, QSOX1, ERC2, NPC2, SLC38A1, IGF2R, SLC25A13, SIPA1L1, ADAM10, RDX, PLEKHM3, MYO16, TAOK3, KIAA0319L, EHMT1, CEMIP2, ATP6AP1, KIDINS220, MAPK3,
WDR37, GAB2, ENSA, FAM241A, MYOF, NIPA1, ZSWIM6, NUCB2, KIAA1549, ATOSA, ELF3, HEATR5B, BCKDHB, TSGA10, TPT1, ELOVL7, UBB, BZW1, GOLGA4, C1QTNF6, MICU2, TENT5A, RAB1A, IER3, TXNIP,
GLG1, PPP3CA, ATP2B1, TMBIM6, RNF19A, TPM4, CCDC47, RPL39, TRAPPC1, INSIG1, DCXR, SREBF1, ST3GAL1, WDR44, FGFR2, DIPK2A, ACSL3, MAP7, H1-10, SPAG9, FBXL2, RMND1, RPS24, AKAP13, TARBP1,
ADARB1, ALCAM, PDE4D, PHF3, RNF43, CPEB4, ABCA5, RHOA, OS9, FOXJ3, NPC1, SLC44A1, NT5C2, CHPF, SQSTM1, ITPR1, ZNF516, SLC39A6, CALM1, H3C4, AFTPH, PCYOX1, MAN2A1, RTN3, FBXO33,
CTBP2, SYAP1, HPCAL1, SURF4, LPP, PHGDH, PTP4A1, FUT8, FNDC3A, SFXN1, USP43, USP25, ITM2C, RASEF, UBR4, RPS17, MAP3K3, CUX1, USP9X, MYO1E, PLCB1, XIAP, ABHD18, SEC63, ABI1,
CAMK2G, SLC7A2, PDCD4, LAMP1, ACTN4, EEIG2, TRPM7, EIF4G3, SGMS1, LOC112694756, TRPS1, CRYBG1, SARAF, RFTN1, SLC38A2, RBM47, RPL32, PIGU, COX6C, SLC12A2, AURKA, DNAJB6, PER2, PDE8A, MGAT4A,
VCL, TBL1X, DUSP16, GSTM3, RPLP1, SSBP2, TRIM37, RC3H2, DSTN, PKIB, PCLO, SGPP1, MYO6, CACNB2, TRA2A, NEDD9, MIA3, SMIM14, FOXO3, AHI1, KDSR, ATP1B1, FLVCR2, RPL37A, CLIP1,
PDIA5, MUC5B, CD55, IQCN, ZNF518A, PCCA, CLTA, PNPLA8, CEP350, N4BP2L2, DUSP4, NR4A3, SHANK2, RPS6KA2, RNF115, RAB10, KDM6A, PDLIM5, BRD2, TUG1, FOXP1, USP32, IDI1, POLR2L, SQLE,
FLOT1, IBTK, SMC5, SNX30, BCL2, SLC38A10, MECP2, BMERB1, ADSS2, IGF1R, BPTF, MXD4, TOB1, REPS1, RMND5B, CLDN4, LARGE1, RBM6, TFF1, CA8, WDR70, DST, IRS2, RPL29, TNRC18,
MIB1, NR3C1, SRRM2, TUBGCP5, CHORDC1, PPP1R15B, RAB20, HLA-E, TIMP3, KDM4C, EPB41L5, GOLGB1, SPINT1, RPS28, CDYL, AARS1, TCF25, NBAS, SCAMP1, TMEM131, ITGB5, SEPTIN9, EP300, RPL15, MTG2,
ZHX3, FASN, FAM234A, MYO10, SCD, IRX2, FAM120AOS, PDZD8, NUFIP2, GTPBP4, SH3BP5, TMTC2, TAC4, CLSTN1, GPHN, MYO5A, DICER1, ARFGEF2, EIF2AK3, APPBP2, MVD, UNC13B, ANAPC11, KDM5B, MLPH,
ZFHX3, SUGT1, TCF12, SERINC1, GSK3B, DLG5, UBR3, CPEB2, ENPP1, ATP6AP2, RPL27, MYLIP, CSRP1, TBC1D9, PGRMC2, RAD23B, PODXL, GRN, VGLL4, NONO, ST3GAL4, CLCN7, ITPKC, TRIM33, PSMD4,
CALU, FAM174B, HOOK3, GOLGA1, TJP1, GGA2, CD47, PTPN13, VPS13C, MBOAT1, LOC102724023, LAMP2, UGDH, RABGAP1, SLC30A9, SLC39A10, B2M, ATP5MF, RNF213, CLTC, TM7SF2, NCAM2, CLDN3, HIVEP3, JMJD1C,
LRBA, ARSD, NFKBIZ, CPE, PLD3, ZKSCAN1, PRKCA, DHCR7, ATP8B1, NUMA1, FDFT1, RHPN2, DEPTOR, SVIL, XBP1, HIF1A, SGCG, APLP2, MED13L, SMG6, LITAF, PPP2R2A, DPYD, BAZ2B, SLC25A33,
NQO1, RFX3, ZNF331, STC2, EPB41L1, PSD3, RPL31, MYO9A, SPINT2, NPEPPS, GNS, SYT10, EEF2K, VPS13A, LARP4B, ATXN7L1, ELP2, ACACA, H4C8, DENND5B, RNF13, PDE7A, GATA3, AFF4, IRF2BPL,
ATF6, TMEM192, BAMBI, PBX1, ITPR2, MPP7, WDR89, FAM107B, SELENBP1, ELAPOR1, LGR4, ATP6V0D1, NAV1, MGST1, SLC43A2, BCAS4, PSME4, HDLBP, PPL, EXOC6B, SFTPA2, RPS11, H2BC15, SIAH2, BSG,
WIPF1, SHC4, BCAS3, TLK2, PPP1CA, KANK1, POLR2A, FGFR1OP2, PGCKA1, CD81, RHOBTB3, NR4A1, AKAP10, SECISBP2L, RANBP9, NOS1AP, PAN3, TBC1D17, TCAIM, ATXN1, GBE1, HERC4, PI4KA, USP34, CORO1B,
LDLR, RIPK1, CPLANE1, NCOA3, ZC3H13, S100A14, SLC19A2, SLC26A2, BASP1, PREX1, GYS1, NFAT5, KANSL1L, WWC3, ACSS2, STARD13, ERBB2, CERS6, PNISR, COBL, CYP20A1, N4BP3, SESN3, CITED2, FXYD3,
ABHD17C, MMAB, GPR137C, BAG1, NBEA, CCSER2, LYPD6B, SPTSSB, SCAMP2, LRPAP1, DCPH1, PAWR, DCDC2, NCOA1, PLEKHF2, IFI6, SSR1, ARRB1, CLU, OSBPL8, HECTD4, RPL12, STK40, KPNA2, ABAT,
RASSF8, MIDEAS, ATP2A3, SEC16A, RGS6, MAP3K8, RPL28, CD9, DBI, MAML3, BRWD1, NOCT, HOOK2, DSCAM, FTL, SHROOM3, SIRAL2, TMEM120B, PPP1R2, CST3, LIMA1, SEC24D, QKI, MPHOSPH9, TACC2

Down-regulated or lower (498):
LPCAT1, CREBBP, CAMK1D, VAV2, DOK7, CHCHD3, LARP1, PTBP3, PA2G4, KMT2E, IGFBP5, SMIM44, MAZ, CCND1, RPS6, SUSD4, FANCC, MALRD1, NCOR2, TOM1L2, NEBL, TUBD1, UVRAG, CCDC83, EZH2,
NAA25, RPRD2, SARS2, CACNG4, ZNF398, G2E3, NUP153, CSE1L, PBX3, KANSL1, CHLSN, NUP160, RSF1, LAPTM4A, HACD3, YWHAB, SIN3A, SLCO3A1, ASH1L, PHC3, PAPOLA, NUP205, CAMTA1, CCT5, CCT3,
ENAH, OSBPL9, DTNA, NAALADL2, ANKS1B, SENP6, ENO1, CC2D1A, SIPA1L3, ESR1, MSI2, BRCA1, SMARCC1, TSEN2, GTF2IRD1, NCOA2, ZNFX1, NSMCE2, ITGB4, TBC1D5, ITPRID2, PARD3, SNRNP70, ESRP1, KANTR,
RORA, TUBB, SRGAP2, FLNB, TMEM64, PLXDC2, SESTD1, RRM1, RNF24, EIF2AK1, DYNC1H1, PRIM2, XPO7, UIMC1, RNF223, PPP4R3B, HNRNPUL1, MCU, TMOD3, SUCLG2, NRDE2, ATXN10, HS3ST3A1, RAB31, PPP6R3,
NPAS3, TTF2, SF3B3, GAPDH, ARSG, TTC39A, QSER1, ATP5MC2, PRICKLE2, XRCC3, PITPNC1, HSPA8, PIK3R1, RBM39, JADE2, XRCC5, MYBL2, UBE2I, PLEKHA6, SACK1B, BMP7, MTOR, MCM7, CTCF, CSNK2A2,
LRCH1, NECAB1, LNPEP, NRF1, CALR, CRK, MAP4, CHD9, ANKRD11, USP48, RAD51B, ARID2, BAZ1B, GLYR1, DHDDS, ACTG1, ACTN1, TOP6BL, PDS5A, ADIPOR2, ABCA12, COBLL1, JARID2, CARM1, CYB561,
MIS18BP1, BICD1, CCNY, MAP3K2, BRI3BP, IDH2, MRTFA, PCSK6, SLC24A3, KARS1, LDLRAD4, ADCY1, ADNP, PTMA, SULF2, CENPP, RIMS2, HLCS, FAF1, ELOF1, EYA2, KYNU, DSPP, PCDH7, DNM2,
PKM, MUC16, MKLN1, KNTC1, IQCB1, SHISA9, APBB2, MYO5C, ARID1B, TP53, NLN, IMMP2L, USP22, EPS15, BLM, SLC25A25, RASGRP1, WDR33, CDV3, LDLRAD3, GABPB2, DOCK1, RTN4RL1, ATRX, TANC2,
FAM168A, HNRNPC, STK38, CASK, CNOT6, NCAPG2, KIAA1671, PARD6B, TRERF1, NHSL1, TTLL10, DENND1A, ATP8A2, CDK5RAP2, THSD4, DNAJC11, PRLR, PRKAG1, LRMDA, MYO1B, NRBP1, ATP2B4, RPL7A, ARL15, FAU,
MARK3, ITGA2, MTHFD1L, NCKAP5, RASA2, GPC6, ABHD2, SRGAP1, PDIA3, PDXK, STIL, CALCR, STMN1, HAT1, SMC4, DNMT1, NRG3, ATP9A, PTPRG, ECPAS, MAP3K5, DAAM1, RFWD3, HNRNPF, FZR1,
FCHSD2, KMT2C, SOS2, ORC5, NRCAM, PPP1R13L, NF1, NUCKS1, TMCC1, DDX17, CENPF, BMPR2, POTEF, ZDHHC12, COA1, IQCE, THBS1, SYCP2, SEPTIN6, EPB41, DNMBP, MAST4, ANP32B, PHACTR2, VKORC1L1,
MMS22L, SCUBE2, PPP2R3C, FLNA, HNRNPU, INPP4B, ZFP64, CPA6, SIDT1, SLF1, IGSF1, AGR2, MKI67, IQGAP1, EP400, ATAD2, BAZ1A, KRT18, KRT80, PHIP, MB21D2, MTHFD1, MTR, TMPRSS4, HSPB1,
PPP1R12B, CTSD, NOLC1, PPP2R5E, TGFB2, MZT2B, DNAJC22, DGKH, CFDP1, PRC1, CDT1, PFN1, ARL8B, SEMA3C, PCGF6, SLC39A11, SYTL2, TOPBP1, RAD18, GSE1, HIP1, PLXNA4, MED12L, HMCN1, DOCK6,
GATAD2A, TPD52L1, CAPNS1, PMEPA1, ACTR2, HECW2, SKA2, IPO7, BRCA2, COX4I1, G3BP1, RERG, SRSF11, PROC, DHTKD1, DCAF7, GNGT1, ATL3, PFKFB3, KHDRBS1, POLK, TBC1D16, TMEM164, CMBL, EIF3I,
EVPL, ZNRF1, EXOC4, RBM15, DPP8, GNA14, EVL, CSDE1, ZMYND8, BTBD2, CLASP1, HIVEP1, CAMSAP1, KRT8, COL18A1, CXXC5, ISG20L2, TSPAN15, AREG, XRCC2, SERINC5, AHNAK, RAPGEF1, INO80, MED27,
PRPF6, TCF7L2, SERPINA3, LRIF1, NDUFS8, HMGB1, PTK2, THOC7, RBPJ, FANCI, GLO1, CMSS1, PRR11, SDK1, BARD1, MAGI3, LRIG1, JUP, LUC7L, PPM1G, LRP1B, MAD1L1, SIL1, WWC1, DNAAF9,
ZNF217, GALNT6, PPP1R12A, CUEDC1, PRKDC, EIF3E, GTF2I, SSH2, CHD4, KAT6B, MCM6, SLTM, TET2, DAND5, EMP2, BRIP1, TPI1, PPP1R10, PSPC1, NRIP1, RPL6, TMPO, GINS1, HSPH1, ASPM,
TUBA1B, OPA3, WWOX, CCSER1, NIPBL, COX8A, WNK1, GPATCH8, SRSF10, NHS, CNKSR3, NTN1, ZRANB3, SLC7A1, CSTPP1, MYH14, MAP3K20, GRHL2, PGR, SUCO, EHBP1, TRIO, DIDO1, UBE2D3, MAPKAP1,
MYB, NSD2, GFRA1, TPM3, SLC9A8, FANCA, CBX5, SYT12, SYT1, SNRPC, UBE2E1, GALNTL6, SAP130, REV3L, GNAS, MACF1, FGF12, ZDHHC20, AMZ1, NUP210L, HDAC1, S100A10, NALF1, PACS1, SNX29,
ATIC, TRIM44, PFDN4, TANK, MACROH2A1, FOXK2, MACC1, GDI2, CTNND2, SMAD3, VPS72, NME1, VMP1, UBE3C, RAD21, BCAS1, THADA, ATRNL1, THRB, FMN1, ENOSF1, MCC, ABL1

Set: MCF7 GSK1070916 10UM 24H
